Organism: Homo sapiens
Source: Harmonizome dataset CMAP Signatures of Differentially Expressed Genes for Small Molecules
Set type: small molecule perturbation
Association: gene-small molecule associations by differential expression of gene following small molecule perturbation
Measurement: gene expression by microarray

Increased expression (99):
- ACADS (acyl-CoA dehydrogenase short chain)
- ALDH4A1 (aldehyde dehydrogenase 4 family member A1)
- APAF1 (apoptotic peptidase activating factor 1)
- APOLD1 (apolipoprotein L domain containing 1)
- ARAP1 (ArfGAP with RhoGAP domain, ankyrin repeat and PH domain 1)
- ARFRP1 (ARF related protein 1)
- ASAP3 (ArfGAP with SH3 domain, ankyrin repeat and PH domain 3)
- BTF3P11 (basic transcription factor 3 pseudogene 11)
- BUB1 (BUB1 mitotic checkpoint serine/threonine kinase)
- C14orf93 (chromosome 14 open reading frame 93)
- CADM3 (cell adhesion molecule 3)
- CAMSAP1 (calmodulin regulated spectrin associated protein 1)
- CARTPT (CART prepropeptide)
- CD58 (CD58 molecule)
- CD7 (CD7 molecule)
- CES3 (carboxylesterase 3)
- CFAP410 (cilia and flagella associated protein 410)
- CFP (complement factor properdin)
- CLBA1 (clathrin binding box of aftiphilin containing 1)
- COL1A1 (collagen type I alpha 1 chain)
- COL7A1 (collagen type VII alpha 1 chain)
- COX6A2 (cytochrome c oxidase subunit 6A2)
- CREM (cAMP responsive element modulator)
- CRMP1 (collapsin response mediator protein 1)
- CXXC4 (CXXC finger protein 4)
- CYLD (CYLD lysine 63 deubiquitinase)
- DAPK2 (death associated protein kinase 2)
- DCAF15 (DDB1 and CUL4 associated factor 15)
- DST (dystonin)
- DYRK1A (dual specificity tyrosine phosphorylation regulated kinase 1A)
- EPM2A (EPM2A glucan phosphatase, laforin)
- ETV5 (ETS variant transcription factor 5)
- FBXL7 (F-box and leucine rich repeat protein 7)
- GCNT1 (glucosaminyl (N-acetyl) transferase 1)
- GM2A (ganglioside GM2 activator)
- GMPR (guanosine monophosphate reductase)
- H2AC18 (H2A clustered histone 18)
- HBP1 (HMG-box transcription factor 1)
- HCN4 (hyperpolarization activated cyclic nucleotide gated potassium channel 4)
- HOXB5 (homeobox B5)
- INPP4A (inositol polyphosphate-4-phosphatase type I A)
- IQSEC2 (IQ motif and Sec7 domain ArfGEF 2)
- ISG20L2 (interferon stimulated exonuclease gene 20 like 2)
- KBTBD11 (kelch repeat and BTB domain containing 11)
- KCNJ15 (potassium inwardly rectifying channel subfamily J member 15)
- KLHL18 (kelch like family member 18)
- KLHL22 (kelch like family member 22)
- KLRG1 (killer cell lectin like receptor G1)
- MAP4 (microtubule associated protein 4)
- MAPK14 (mitogen-activated protein kinase 14)
- MAPK8 (mitogen-activated protein kinase 8)
- MARK4 (microtubule affinity regulating kinase 4)
- MBD2 (methyl-CpG binding domain protein 2)
- MBNL2 (muscleblind like splicing regulator 2)
- MINDY2 (MINDY lysine 48 deubiquitinase 2)
- MIR9-1HG (MIR9-1 host gene)
- MMP25 (matrix metallopeptidase 25)
- MTHFD2L (methylenetetrahydrofolate dehydrogenase (NADP+ dependent) 2 like)
- MZT2B (mitotic spindle organizing protein 2B)
- NBR2 (neighbor of BRCA1 lncRNA 2)
- NF1 (neurofibromin 1)
- NHERF2 (NHERF family PDZ scaffold protein 2)
- NME5 (NME/NM23 family member 5)
- NR4A1 (nuclear receptor subfamily 4 group A member 1)
- PAWR (pro-apoptotic WT1 regulator)
- PDZK1IP1 (PDZK1 interacting protein 1)
- PLTP (phospholipid transfer protein)
- PML (PML nuclear body scaffold)
- POU4F1 (POU class 4 homeobox 1)
- PRSS53 (serine protease 53)
- PTPRE (protein tyrosine phosphatase receptor type E)
- QTRT1 (queuine tRNA-ribosyltransferase catalytic subunit 1)
- RABEP2 (rabaptin, RAB GTPase binding effector protein 2)
- RFX2 (regulatory factor X2)
- RFXAP (regulatory factor X associated protein)
- SIRT5 (sirtuin 5)
- SLC16A5 (solute carrier family 16 member 5)
- SLC1A4 (solute carrier family 1 member 4)
- SLC9A8 (solute carrier family 9 member A8)
- SPEG (striated muscle enriched protein kinase)
- SPPL2B (signal peptide peptidase like 2B)
- ST3GAL5 (ST3 beta-galactoside alpha-2,3-sialyltransferase 5)
- TGFBR1 (transforming growth factor beta receptor 1)
- THRB (thyroid hormone receptor beta)
- TNFRSF11A (TNF receptor superfamily member 11a)
- TNFRSF21 (TNF receptor superfamily member 21)
- TPM3 (tropomyosin 3)
- TRIM29 (tripartite motif containing 29)
- TRIM62 (tripartite motif containing 62)
- TTLL4 (tubulin tyrosine ligase like 4)
- TULP1 (TUB like protein 1)
- UCHL1 (ubiquitin C-terminal hydrolase L1)
- USB1 (U6 snRNA biogenesis phosphodiesterase 1)
- VASH2 (vasohibin 2)
- VDR (vitamin D receptor)
- YIF1B (Yip1 interacting factor homolog B, membrane trafficking protein)
- ZC3H7B (zinc finger CCCH-type containing 7B)
- ZEB1 (zinc finger E-box binding homeobox 1)
- ZNF3 (zinc finger protein 3)

Decreased expression (99):
- ALDOC (aldolase, fructose-bisphosphate C)
- ANXA2P3 (annexin A2 pseudogene 3)
- BMP4 (bone morphogenetic protein 4)
- C5AR2 (complement C5a receptor 2)
- CA11 (carbonic anhydrase 11 (inactive))
- CASP3 (caspase 3)
- CBX4 (chromobox 4)
- CCDC186 (coiled-coil domain containing 186)
- CCDC85C (coiled-coil domain containing 85C)
- CCNO (cyclin O)
- CDKN2D (cyclin dependent kinase inhibitor 2D)
- CEACAM4 (CEA cell adhesion molecule 4)
- CHST12 (carbohydrate sulfotransferase 12)
- CIC (capicua transcriptional repressor)
- CLCN5 (Cl-/H+ antiporter 5)
- CLSPN (claspin)
- CPTP (ceramide-1-phosphate transfer protein)
- DFFB (DNA fragmentation factor subunit beta)
- DGCR11 (DiGeorge syndrome critical region gene 11)
- DNAJB2 (DnaJ heat shock protein family (Hsp40) member B2)
- DRC8 (dynein regulatory complex subunit 8)
- EEF2KMT (eukaryotic elongation factor 2 lysine methyltransferase)
- EFNA1 (ephrin A1)
- ERN2 (endoplasmic reticulum to nucleus signaling 2)
- ETAA1 (ETAA1 activator of ATR kinase)
- FAM50B (family with sequence similarity 50 member B)
- FAM76A (family with sequence similarity 76 member A)
- FBXL6 (F-box and leucine rich repeat protein 6)
- FGD1 (FYVE, RhoGEF and PH domain containing 1)
- FGL1 (fibrinogen like 1)
- FKBP10 (FKBP prolyl isomerase 10)
- FLRT3 (fibronectin leucine rich transmembrane protein 3)
- GATA4 (GATA binding protein 4)
- GBP2 (guanylate binding protein 2)
- GFPT2 (glutamine--fructose-6-phosphate transaminase 2)
- GLI3 (GLI family zinc finger 3)
- GNA12 (G protein subunit alpha 12)
- HERC6 (HECT and RLD domain containing E3 ubiquitin protein ligase family member 6)
- HOXA4 (homeobox A4)
- HOXC5 (homeobox C5)
- HYI (hydroxypyruvate isomerase (putative))
- IL4R (interleukin 4 receptor)
- INKA2 (inka box actin regulator 2)
- LARP6 (La ribonucleoprotein 6, translational regulator)
- LINC00339 (long independently transcribed non-coding RNA 339)
- LRP5 (LDL receptor related protein 5)
- LY6G5C (lymphocyte antigen 6 family member G5C)
- MAB21L4 (mab-21 like 4)
- MAN2C1 (mannosidase alpha class 2C member 1)
- MATK (megakaryocyte-associated tyrosine kinase)
- MBNL3 (muscleblind like splicing regulator 3)
- MC1R (melanocortin 1 receptor)
- MGC12488
- MICOS10P1 (MICOS10 pseudogene 1)
- MINDY3 (MINDY lysine 48 deubiquitinase 3)
- MYL5 (myosin light chain 5)
- NCS1 (neuronal calcium sensor 1)
- NKAIN1 (sodium/potassium transporting ATPase interacting 1)
- NOCT (nocturnin)
- NOL12 (nucleolar protein 12)
- ONECUT2 (one cut homeobox 2)
- OR7E47P (olfactory receptor family 7 subfamily E member 47 pseudogene)
- OSMR (oncostatin M receptor)
- OTUB2 (OTU deubiquitinase, ubiquitin aldehyde binding 2)
- PIGL (phosphatidylinositol glycan anchor biosynthesis class L)
- PLA2G10 (phospholipase A2 group X)
- PLEKHO2 (pleckstrin homology domain containing O2)
- POLR1G (RNA polymerase I subunit G)
- POMT2 (protein O-mannosyltransferase 2)
- PROS1 (protein S)
- PRRG2 (proline rich and Gla domain 2)
- PRSS16 (serine protease 16)
- PTK6 (protein tyrosine kinase 6)
- RABL6 (RAB, member RAS oncogene family like 6)
- RASSF8 (Ras association domain family member 8)
- RFTN1 (raftlin, lipid raft linker 1)
- RHBDF2 (rhomboid 5 homolog 2)
- RNASEL (ribonuclease L)
- RNF43 (ring finger protein 43)
- RPUSD2 (RNA pseudouridine synthase domain containing 2)
- SIX1 (SIX homeobox 1)
- SLC2A8 (solute carrier family 2 member 8)
- SMIM14 (small integral membrane protein 14)
- SND1-IT1 (SND1 intronic transcript 1)
- SPIDR (scaffold protein involved in DNA repair)
- STAG3 (STAG3 cohesin complex component)
- STON1 (stonin 1)
- TBC1D17 (TBC1 domain family member 17)
- TCTN2 (tectonic family member 2)
- TRABD (TraB domain containing)
- TTBK2 (tau tubulin kinase 2)
- USP6NL (USP6 N-terminal like)
- VEZT (vezatin, adherens junctions transmembrane protein)
- VGF (VGF nerve growth factor inducible)
- VPS50 (VPS50 subunit of EARP/GARPII complex)
- ZBTB48 (zinc finger and BTB domain containing 48)
- ZNF34 (zinc finger protein 34)
- ZNF365 (zinc finger protein 365)
- ZSCAN31 (zinc finger and SCAN domain containing 31)

Gene list: demecarium bromide-2773
